Gene set: NHLH1
Species: Homo sapiens
Database: Harmonizome dataset CM4AI KOLF21J CRISPRi Gene Perturbation Atlas
Description: nescient helix loop helix 1. The helix-loop-helix (HLH) proteins are a family of putative transcription factors, some of which have been shown to play an important role in growth and development of a wide variety of tissues and species. Four members of this family have been clearly implicated in tumorigenesis via their involvement in chromosomal translocations in lymphoid tumors: MYC (MIM 190080), LYL1 (MIM 151440), E2A (MIM 147141), and SCL (MIM 187040).[supplied by OMIM, Nov 2002] (NCBI Entrez Gene Database, 4807)
Set type: gene perturbation
Association: gene-gene perturbation associations by differential expression of gene A following perturbation of gene B
Measurement: gene expression by RNA-seq

Increased expression (234):
ZZEF1, SH2D6, OR2AG1, PAX6, APOA2, FAM156B, ASB12, GYPB, TRIM74, ANKRD34A, CXCL9, UMOD, AMTN, TM4SF20, HTR6, FAM180A, ZNF492, SLC26A9, SLC26A4, OR8A1, HTR5A, FABP1, TMEM244, PKP1, CXCL1,
GADL1, TPSD1, ETV7, GSTT2, SPACA7, MYL4, NMUR2, SLC10A6, TLDC2, WFDC11, TSSK1B, ABRA, ANAPC13, HLA-DRB5, MUC22, PTGER1, GNAT2, TDRD9, OR1L8, MS4A15, KCNE4, KCNE2, RLN3, TCP11, S100A9,
AREG, SIX2, KRABD1, CCER2, ALX4, MYH6, SRGN, OR51M1, UGT2B4, FCAMR, ABCA9, GATA2, SDR16C5, GPX5, OTOF, ELOA2, CATSPERH, CIROZ, EPCIP, LITAFD, LOC124903372, ZNF593OS, H4C15, H4C14, ARMH2,
TMEM270, SMCP, MYO18B, GDF6, MAGEB3, VIT, PCDHB13, GGT5, HDC, CD300LG, ELAVL4, SLC22A16, P2RY2, SRL, WNT11, DAO, MAL, LRRC70, VCX3B, CLEC17A, TACR2, MS4A13, PRR18, OR2L2, ZNF257,
RUNX3, CXCL16, ZMAT3, ZNF703, PCDHGA2, MUC16, IL19, IL1B, KISS1, SRRT, CNGB3, KLK11, CATIP, MUC7, TTC9B, HUS1B, APOC4, GP9, PLXNC1, DQX1, KCNS1, RETNLB, CRYBB2, DUOX2, FAM163A,
KLF2, NIPAL4, SVOP, SAMD7, SERPINB5, OTP, FAM151A, ETV3L, SFTA2, ZNF831, SNAP91, EVI2A, SLC36A2, NLRP14, ALG2, DEFB135, GSC2, EPHA10, CTXN2, AICDA, TF, DMRT1, B4GALNT2, POGK, PGR,
DHX29, ORM2, GSTT2B, CD86, FGF10, NUTM2B, TSPAN19, LRRC31, PHOSPHO1, FCAR, TAS2R40, CIB4, HEPN1, MAPK11, SERPINC1, CLCA1, AOC1, CT55, MRLN, MR1, CLIC1, DMRTC1, DAND5, FNDC8, PDCL2,
APOF, TCF21, TOGARAM1, ADCY1, DMBX1, PRUNE1, ARL5C, ICAM5, BHMT, BATF2, NOD2, DES, DISC1, KCNK10, ZXDB, PPM1J, TMEM215, SYNE4, FMNL1, HARBI1, ZP3, KICS2, CHST5, SCNN1B, CCDC88C,
YIF1A, ZNF552, WDR86, ZKSCAN4, TRUB1, DNAJC28, AKAP12, EID1, MAGEF1, BCL7B, ADARB1, SPAG17, SF3B6, GPS1, CCDC125, FCHO2, SF1, MLLT10, KCTD9, MED14, DSC2, XRRA1, BRMS1L, ZNF599, TLN2,
MRPS24, CSNK1D, DHX35, SETD1A, GSTO2, NRL, ERI1, ERCC3, RBL1

Decreased expression (111):
ASB16, IL18R1, CFAP99, HIGD1C, CHTF8, FOSL2, CKM, AGBL4, SYTL5, TRPM1, ITPKA, GPER1, PAOX, MYO6, OVOL2, SLC22A9, DPF3, INTS7, WNK2, ASPA, SFXN3, CSTL1, LMO1, SLC39A4, OSR2,
C8orf48, ZBTB42, MUC6, MROH6, SLC22A14, CEP126, STK35, CNBD2, MTMR11, EPOP, CPHXL2, TREH, SNRPD2, GPR146, TAMALIN, ADCY10, ESPNL, H2BC13, LRRN4, PVALEF, ZC3H11C, OR52N2, PTCH2, ZNF112, ART1,
TYMS, MRPS11, SLC7A9, NPIPB8, HSD17B13, CDK20, CYP2C18, PCDH12, BDKRB2, TBC1D3L, CADM3, MMACHC, ATXN2L, DXO, MIER1, MPPED1, MYLK4, MAP1LC3B2, TRAFD1, CTSV, SLC35H1, CCNE2, PLD5, GLS, CHMP6,
ITSN2, TBC1D8B, AZU1, RNF128, NBPF20, NUDT11, HMGB1, C20orf203, CHRNA4, MOAP1, RABGGTA, NDUFS1, SP110, PKNOX1, PLEKHA1, ACMSD, EVI2B, SLC10A4, ASMT, GGA1, ANKRD34B, SCAF1, CWF19L2, LYG1, IBTK,
CENPVL3, STK17A, MTM1, PPP1R13B, CABIN1, SRSF4, DBF4, USP43, IREB2, TRIM25, SFRP1
